Organism: Homo sapiens
Source: Harmonizome dataset Tahoe Therapeutics Tahoe 100M Perturbation Atlas
Set type: drug perturbation
Association: gene-drug perturbation associations by differential expression of gene following drug perturbation
Measurement: gene expression by RNA-seq

Increased expression (100):
- P4HB (prolyl 4-hydroxylase subunit beta)
- GBE1 (1,4-alpha-glucan branching enzyme 1)
- NDRG1 (N-myc downstream regulated 1)
- UBA6 (ubiquitin like modifier activating enzyme 6)
- FNIP1 (folliculin interacting protein 1)
- TMF1 (TATA element modulatory factor 1)
- ARF4 (ARF GTPase 4)
- PGK1 (phosphoglycerate kinase 1)
- TOP2A (DNA topoisomerase II alpha)
- BNIP3L (BCL2 interacting protein 3 like)
- GOLGA4 (golgin A4)
- YEATS2 (YEATS domain containing 2)
- FOXO3 (forkhead box O3)
- RAB7A (RAB7A, member RAS oncogene family)
- MYH9 (myosin heavy chain 9)
- P4HA1 (prolyl 4-hydroxylase subunit alpha 1)
- DSPP (dentin sialophosphoprotein)
- VMP1 (vacuole membrane protein 1)
- NUP58 (nucleoporin 58)
- ZNF638 (zinc finger protein 638)
- UACA (uveal autoantigen with coiled-coil domains and ankyrin repeats)
- HELZ (helicase with zinc finger)
- FHIP1A (FHF complex subunit HOOK interacting protein 1A)
- FAM117B (family with sequence similarity 117 member B)
- SEC24A (SEC24 homolog A, COPII component)
- EZR (ezrin)
- EEF2 (eukaryotic translation elongation factor 2)
- VEGFA (vascular endothelial growth factor A)
- MKI67 (marker of proliferation Ki-67)
- ARRDC3 (arrestin domain containing 3)
- CDCP1 (CUB domain containing protein 1)
- COG6 (component of oligomeric golgi complex 6)
- PPP1R15A (protein phosphatase 1 regulatory subunit 15A)
- ERRFI1 (ERBB receptor feedback inhibitor 1)
- EGR1 (early growth response 1)
- RUNX1 (RUNX family transcription factor 1)
- KDM7A (lysine demethylase 7A)
- PRPF8 (pre-mRNA processing factor 8)
- ESYT2 (extended synaptotagmin 2)
- PCM1 (pericentriolar material 1)
- SRRM2 (serine/arginine repetitive matrix 2)
- CDK19 (cyclin dependent kinase 19)
- COPA (coat protein complex I subunit alpha)
- PRKRIP1 (PRKR interacting protein 1)
- SETD5 (SET domain containing 5)
- KDM2A (lysine demethylase 2A)
- ZFC3H1 (zinc finger C3H1-type containing)
- DCAF7 (DDB1 and CUL4 associated factor 7)
- RHOA (ras homolog family member A)
- MAP3K13 (mitogen-activated protein kinase kinase kinase 13)
- DDIT4 (DNA damage inducible transcript 4)
- RAD23B (RAD23 nucleotide excision repair protein B)
- KMT2E (lysine methyltransferase 2E (inactive))
- ACBD3 (acyl-CoA binding domain containing 3)
- HERC3 (HECT and RLD domain containing E3 ubiquitin protein ligase 3)
- RCOR1 (REST corepressor 1)
- ARIH1 (ariadne RBR E3 ubiquitin protein ligase 1)
- TSR1 (TSR1 ribosome maturation factor)
- PDXDC1 (pyridoxal dependent decarboxylase domain containing 1)
- LMO7 (LIM domain 7)
- EP300 (EP300 lysine acetyltransferase)
- SLC2A3 (solute carrier family 2 member 3)
- EPHA2 (EPH receptor A2)
- RPL3 (ribosomal protein L3)
- ERO1A (endoplasmic reticulum oxidoreductase 1 alpha)
- CCNL1 (cyclin L1)
- TLN1 (talin 1)
- ASPM (assembly factor for spindle microtubules)
- ARL5B (ARF like GTPase 5B)
- COPB1 (coat protein complex I subunit beta 1)
- TXNIP (thioredoxin interacting protein)
- SPAG9 (sperm associated antigen 9)
- RNMT (RNA guanine-7 methyltransferase)
- DSCAM (DS cell adhesion molecule)
- HJURP (Holliday junction recognition protein)
- MCL1 (MCL1 apoptosis regulator, BCL2 family member)
- ZCCHC7 (zinc finger CCHC-type containing 7)
- YTHDC1 (YTH N6-methyladenosine RNA binding protein C1)
- SRP54 (signal recognition particle 54)
- USP8 (ubiquitin specific peptidase 8)
- CKAP5 (cytoskeleton associated protein 5)
- PRRC2C (proline rich coiled-coil 2C)
- AP3S1 (adaptor related protein complex 3 subunit sigma 1)
- GPR107 (G protein-coupled receptor 107)
- CTNNA1 (catenin alpha 1)
- SNX9 (sorting nexin 9)
- HERC4 (HECT and RLD domain containing E3 ubiquitin protein ligase 4)
- DDX6 (DEAD-box helicase 6)
- ITCH (itchy E3 ubiquitin protein ligase)
- FAM193A (family with sequence similarity 193 member A)
- SEC16A (SEC16 homolog A, endoplasmic reticulum export factor)
- SLK (STE20 like kinase)
- SCFD1 (sec1 family domain containing 1)
- APLP2 (amyloid beta precursor like protein 2)
- GAPDH (glyceraldehyde-3-phosphate dehydrogenase)
- PDK3 (pyruvate dehydrogenase kinase 3)
- GOLGA2 (golgin A2)
- TMEM87A (transmembrane protein 87A)
- TMEM41B (transmembrane protein 41B)
- TENT2 (terminal nucleotidyltransferase 2)

Decreased expression (100):
HSP90B1, HSPA5, HSP90AA1, TPT1, AHNAK, FAT1, IMMP2L, HNRNPA2B1, PTMA, RPS8, MED13L, TMSB10, FHIT, RPS6, RPS24, LOC112694756, HSPD1, WWOX, HSP90AB1, RRBP1, RPL26, RPLP1, RAD51B, RPL35A, CANX,
AGAP1, DDX17, NAP1L1, RPL23, HNRNPK, KRT8, FUS, RPS21, RPL37A, UBE2E2, RPL34, LRBA, TENM3, RPL27A, RPLP0, TXNRD1, RPL12, RPL30, APBB2, FAF1, RPLP2, HNRNPH1, RPL11, HMGB1, RPL17-C18orf32,
SPIDR, RPL5, DDX5, TBC1D4, PTPRK, ENO1, RPL19, RBM39, ZBTB20, ZFAND3, EXOC4, FNDC3B, PDIA3, ANXA2, APP, RPL35, PRKDC, KPNB1, OLA1, RPS27A, RPS12, ZNRF3, RPL36, EIF4G3, RPS20,
PABPC1, SRSF9, PDIA4, PRDX1, RPL31, COPB2, TCF12, RPL7, LDHB, HOXB3, RPS19, ANKHD1, SMYD3, KRT18, EIF5B, RPL9, S100A10, ANK3, RPL27, RPL13A, BCAS3, JMJD1C, CCT4, MBD5, CALM1

Set: Omeprazole (sodium)_HCT15
Omeprazole (sodium) perturbation in HCT15 cell line (Tahoe Therapeutics)
